Gene set: AE-95-KU30_0.1uM
Species: Homo sapiens
Database: Harmonizome dataset NIBR DRUG-seq U2OS MoA Box Gene Expression Profiles
Description: Dose=0.1uM, Kmup-1, Guanylate Cyclase Activators;Phosphodiesterase Inhibitors;Potassium Channel Activators targeting HTR2A, HTR2B, HTR2C (Novartis, 10453764)
Link: https://pubchem.ncbi.nlm.nih.gov/compound/10453764
Set type: drug perturbation
Association: gene-drug perturbation associations by differential expression of gene following drug perturbation
Measurement: gene expression by RNA-seq

Increased expression (4):
- TIMM8B (translocase of inner mitochondrial membrane 8 homolog B)
- EEF1D (eukaryotic translation elongation factor 1 delta)
- SPCS1 (signal peptidase complex subunit 1)
- CDC20 (cell division cycle 20)
